# MYOD1 MUT MOUSE GSE6487 CREEDSID GENE 1180 DOWN

Organism: Mus musculus (genes given as human orthologs)
Source: ChEA3 benchmark signatures
Content: genes that go down after a single transcription factor is knocked out, knocked down or overexpressed (GEO study)

Genes (272):
IDI1, DYNLT3, EMC3, SH3GLB1, OLFML2B, TOP1MT, RPL34, RPL28, ZBTB18, ATP5F1C, NKIRAS2, PRKACA, LXN, CAT, HYCC1, PREP, SRL, NDUFS2, ALDOA, GPC1, MEGF10, STIP1, PXN, ARL5A, RPL12,
ANXA11, NDUFS1, SVBP, CCT6A, ATP5F1B, GPX4, TMCC3, CDKN1A, HRC, COX7A2, GAMT, AKIRIN1, FYN, TMEM38B, TOMM6, NDUFB4, RNF217, HDAC11, PLPP1, TUBA4A, CCT2, MIDN, CYCS, RPL17, HES6,
LSS, ASB2, MAGED1, SELENOT, GNAS, LZTS3, PSMB7, PIGP, COX6B1, TNNC2, LZTR1, FDFT1, SUN1, HMOX1, EIF3C, RAP1GAP2, HMGN5, RGS16, PABPC1, GAL3ST2, PRPF19, H19, RPL8, HSP90AB1, PCBP1,
SMARCA4, UNC45B, MOB4, STAC3, ATP1A1, TMEM109, BRI3, HK2, AKT1, WNK1, COX8BP, ASF1A, MAP2K1, TNNI1, HSPA8, ENO3, ATP5MC3, TNNT3, CYC1, HS6ST1, NDUFA13, SCARB2, VDAC1, TPM2, KLHL40,
ATP6V1G1, TNNT2, MDH2, HIPK3, MYMK, USO1, NDUFS3, SMARCD3, PKIA, SYNPO2L, SOAT1, TEX14, MYL11, NDUFB11, EIF3F, RPL22L1, ACO2, TSPAN33, PRUNE2, CCNG1, PAM16, FASN, ARL6IP5, EIF4A2, TCP1,
LAMP1, TNNC1, SETD3, QDPR, PFN1, CHRNG, TIMM17A, ATP5F1A, MEMO1, FAM162A, PGAM1, MYOG, PSMB2, SLC29A1, CSDE1, MAP7D1, SEPTIN4, ATP1B3, BNIP3, FLNB, RAB7A, DARS1, PLPP7, LDHA, NDUFA1,
UQCRC1, CDH15, RND2, MEF2A, L2HGDH, NHP2, TTC28, TSLIG3A, PLIN3, SACS, EHD4, PSMC2, GARS1, COX6C, RHOQ, RPL13, PDE2A, TMBIM1, CHRNA1, MAP1LC3A, TUBB6, GAPDH, PGAM2, ACTC1, PRKAR1A,
PPIB, CSNK2B, ATP5F1E, LARP4B, MACROD1, YBX3, INPPL1, DDX51, CNKSR3, MYO18A, UBE2D1, IDI2, TOR1AIP2, B4GALT5, ACTA2, SYAP1, DMPK, LRPPRC, STXBP1, ATP5PB, GPT2, RPL26, SORCS2, PBXIP1, PGP,
COXFA4, NDUFA12, SUSD2, JPT1, PHLPP1, ACTA1, TPI1, NDUFB9, RPL27A, AGO2, MAPKAPK2, SRP14, SPG21, PEBP1, PSMC3, COX5A, DDB1, RPS25, ATP5F1D, HTR2B, TOMM20, MIF, SRP68, SPTAN1, CD82,
CKB, SDHD, NDUFA7, HADH, DHCR7, SNX17, PDCL3, KLHL22, PVALB, TRNAU1AP, MAP1S, PRPF8, CDC34, PRKAR2B, DDIT4, COX17, CCT5, EIF3B, C1QBP, SCRIB, TIMM23, ATP5MF, UQCR11, PKM, PFKL,
NDUFV2, ATP5PO, PIGQ, FAM107B, RALGPS2, BSG, GNA11, MRFAP1, DBN1, SMIM5, DRAP1, NDUFV3, MYLK4, RNF126, PPP1R14B, NT5DC3, NDUFS7, RPL36, COPS9, SLC12A2, INPP5A, RPL18
